Organism: Homo sapiens
Source: Enrichr library RNA-Seq Disease Gene and Drug Signatures from GEO
Set type: genes differentially expressed between conditions of a GEO RNA-seq study
Resource: http://www.ncbi.nlm.nih.gov/geo/

Up-regulated or higher (498):
UNC119, HAUS3, GDI1, FGFR1, MEGF9, KCNC3, TPT1, MICALL2, ANKRD50, EIF3L, DYNLL1, UBXN7, WDR6, RPL39, CYTH2, KANK2, TXNIP, MANBA, RPL10A, ALDH16A1, RPL12, UNC119B, GTF3C1, TMEM59, HEXIM1,
ELL2, TRIM36, AKAP8L, COTL1, NKTR, ASMTL, TSPYL1, CPNE1, EMC10, AFDN, PBXIP1, RTN3, XPR1, ATMIN, NOTCH2, STIMATE, IQGAP1, HLA-A, NUFIP2, LRRC75A, ATP10D, TGFB1, GRN, GPATCH2L, CALM1,
SRSF5, TRIM66, CPNE3, KDM3A, MON2, RAB8B, FAM53C, REL, RPS24, APMAP, LRCH4, STK38L, DMXL1, ANKRD10, PLD3, MTMR3, SIDT2, CES1, VIM, MAN2B1, TRAPPC14, PNRC1, CCNL2, B2M, LGALS8,
TMEM184B, CCNL1, ABCC5, GNAI2, HP1BP3, OSBPL8, UBE4B, RPL28, CIRBP, PLCD3, MRNIP, CCNE2, MPRIP, SMG1, JAK1, CFD, RBM5, CD59, TTL, RPS15A, TM7SF2, ATP11B, OS9, ZMIZ2, MT-ND5,
ABCA7, RPL41, KLF10, TCF25, POLR2A, UBR4, PCYOX1, RPSA, BNIP3L, WDR47, MYO5A, MOB1A, RAB11FIP1, STAT2, PSEN1, RPS12, RIC1, SSBP3, CSRNP2, PTPN1, TAOK2, SRSF6, BZW1, RPS27, BMPR2,
PPP1R12C, NPEPPS, DMTF1, SPAG9, RPS6, NFAT5, IRF7, SMTN, MADD, GOLGB1, RNF10, STAT3, LTA4H, HYCC1, GLS, FTH1, P3H1, RPS18, APLP2, DGCR2, CLK1, ANKRD13A, KDM4B, SRSF4, LYZ,
CBX5, SUFU, SCARB2, RTL5, PIK3C2A, PLXNA3, SMIM14, H3-3A, OGDH, PDPK1, TLN2, HACD2, TCAF1, RPL37A, POR, ACTG1, RPL34, NRBP1, LENG8, DYNLL2, ZSWIM8, ARHGAP26, NCOA1, SIRT2, CHCHD7,
RABGAP1, AKAP17A, TUBB4B, ARL6IP1, GBF1, TBC1D20, UHMK1, FTL, H1-0, CELF1, RPL31, AMFR, WDR26, RPL7A, AC010970, PITPNM1, AFF4, H2AX, EEF1D, ATG2A, SLX1B, ACAP3, ADGRE2, SLC26A6, SUN1,
HLA-C, FRYL, RBM23, TRPM4, RPL4, GLG1, RPL3, PNPLA2, RPS3A, SERINC1, MT2A, SLC9A3, PILRB, MAN2A2, RPL18, MTRNR2L12, EPHX1, PYGB, QSOX1, TAX1BP3, KLC1, RAB5B, PNRC2, IER5, CLSTN1,
CNNM4, RCBTB1, ITPRID2, HTT, FAM91A1, SUGP2, VCL, H2AC6, USP11, CDCA2, TTC3, RPL27A, CLIP2, HLA-E, RALGAPA2, RPLP0, ILRUN, SPTAN1, WASHC4, MMP2, TENT5A, POLG, EXT2, RBM6, CTDSP2,
CEMIP2, NBPF19, HERC1, RSRP1, CKAP2, NAP1L1, TUBGCP6, MAST2, CPOX, ORMDL3, PIP5K1C, RPS20, RALGAPA1, C6orf62, FLNB, NPC1, ZYG11B, CST3, ULK1, BRD8, RPL8, RPL6, TMSB10, EEF2, IGF2R,
RPS25, RPL18A, MT-CO1, MCL1, SARAF, NCOA3, MARF1, UBB, SETD2, ITM2C, D2HGDH, PRKAR1A, GNS, SRRM2, RPL23, SUGP1, PLEKHM1P1, NEK9, ANXA5, VPS39, TRAFD1, HLA-B, NXF1, DMXL2, RPL26,
ZNF431, CORO1C, GM2A, ZC3H13, MTRNR2L1, SATB1, GALNT10, GIT1, CCNG1, EIF4EBP2, HECTD4, MXD4, CTR9, MAN2A1, MARCKSL1, NBPF14, HERC2, IDS, CRY2, PRKACA, KDM5A, ITM2B, NOP53, DCXR, HELZ2,
RPL32, RPS14, BRD2, MED13, NLGN2, RPL13, SERTAD1, GAA, MYO9B, DYNC1H1, PPM1L, STK38, MTRNR2L8, RPL9P8, TWSG1, SNRNP70, PTPRA, SIRT1, PABPC1, KNL1, HNRNPA0, HIF1AN, RPL15, DOP1B, RPL11,
SAT1, RETREG3, FYTTD1, OGA, C6orf89, ATG16L2, PDLIM7, SQSTM1, ANKHD1-EIF4EBP3, PAK1, IMPDH2, PNMA1, PGD, CRYBG3, CMTM6, MKNK2, ACAA1, MT-ND3, RPL10, AHNAK, MAPKBP1, XPC, KLHL24, HEATR5A, RPL30,
RPL22, RPS5, DNAJB1, GOLM2, ASPM, RPS28, RPLP1, MYL6, DGAT1, KPNA2, DOP1A, RPL37, PPP1R15A, MIB1, ZC3H11A, HECTD1, ZCCHC24, GSK3B, VCP, RPS11, ITPR2, MAPK8IP3, PAXBP1, STK40, STXBP1,
LMNA, CEP164, ADD3, RPS3, LUC7L, TXNRD1, CIC, ZNF318, RPS2, ENTPD4, KMT2C, CTSB, RPS8, ATP2B1, TMEM50B, DDX5, OCEL1, EIF4A2, KIF1B, RC3H2, ARFGAP3, USP9X, PYGO2, CTNNA1, SESN3,
RPS4Y1, PLEKHM1, ASAH1, DCP2, EEF1G, MAN1A1, HERC2P9, LASP1, CD74, ZNF445, KIDINS220, UBR3, VPS8, TUBA1A, FAM234A, CDK9, PITX1, NEU1, TEP1, H1-10, GPS2, CLDND1, GNAS, MAP1LC3B, PHF20L1,
ARNT, CSNK1D, ATP6V1A, OAZ2, GOLGA8M, SOX4, ACAP2, FLNA, SCYL2, GLCE, ASAP1, RETSAT, WSB1, FAM13B, RPL7, ZKSCAN1, SNX29, PSAP, CD46, MAP3K3, AGO1, RPS4X, CDC20, KIFC2, MT1X,
ZER1, H3-3B, RPL13A, FAM193B, STXBP3, CPD, KANSL3, EIF5, ADCK5, SNN, SLC35E2B, MT1E, SLFN5, ARRDC4, DPYSL3, RPL36A, ALAD, STX3, LUZP1, SDCBP, NPLOC4, HERC2P2, ANKRD13D

Down-regulated or lower (498):
TARBP1, ADGRA2, PDE3B, DGKZ, ACLY, NUCLEOLIN, COMT, SNRPB, NOP56, IRX3, CAT, P2RY8, TMSB4X, NOLC1, EIF3M, CNBP, DHX15, PTBP1, CANX, PLPPR3, HNRNPUL1, PREB, FKBP8, PSMA7, FGL2,
IRAK3, STING1, ARHGEF6, KCNE5, NOP14, MCM2, PA2G4, TCERG1, ZYX, CSPG4, CCT2, PLAC8, CARS1, KBTBD11, GOLGA8N, PLEK, UNC93B1, RBBP4, ATF5, GSPT1, MICAL1, WARS1, MCM3, LMNB2, PGAM1,
RPN1, HNRNPDL, SSRP1, SMARCC1, GNB1, CARD9, COASY, MT-CO3, AK2, SLC38A2, RCC2, CPT1A, ITGA4, DDX39A, CELF2, ANP32B, PALM2AKAP2, DIAPH1, NUP210, MYADM, LYST, TOMM20, EIF2S2, WIPF1, SREBF2,
CCT7, ARHGDIB, LARP1, SFPQ, EIF4H, ILF3, TIFAB, CHD3, SYMPK, NSD2, CMPK1, BBX, HCFC1, LAIR1, HSP90AB1, BTF3, EDEM1, TARS1, RAD23A, MTHFD2, MEF2C, C1QBP, B3GNT7, HEATR1, EMB,
HNRNPA1, TMPO, HNRNPL, TRPM2, ACTN1, CCT4, SURF4, SF3B3, MFSD1, INSIG1, SCD, MFNG, ZFR, COLGALT1, VASP, YARS1, VAMP8, LRRC8C, ZEB2, ZFP91, MRE11, NUP62, CYC1, LMO2, TNPO2,
SLC7A5, UNC5C, HSP90B1, UBA2, SRSF1, HDLBP, NUP205, LDHA, RAD21, FKBP4, HNRNPA2B1, PARVG, IL17RA, TUBB, FAM78A, TRAP1, EIF5A, ARPC3, LILRB4, TFRC, XRCC5, PPIA, NUDT3, YWHAE, PRKDC,
LGALS1, ACTR3, HCK, EFTUD2, FASN, LONP1, P2RY2, LDHB, CORO1A, MSN, MT-ND4, RPS6KA1, MIF, EPRS1, ANKRD27, CTSG, PAICS, ATP5F1A, PXK, SLC44A1, RCSD1, SYK, EWSR1, SLC17A9, NAT10,
ARHGAP45, CDK4, FERMT3, LARS1, HNRNPD, GPX1, SET, LAT2, AFF1, GRAMD4, GLUD1, FOSL2, SLC75A1, ABCB10, XRCC6, DOCK2, MDH2, PHF10, TMED10, RFLNB, PRMT1, ETV6, SPI1, LMNB1, SLC38A10,
HSPA5, XPOT, GART, LCP1, HNRNPM, GARS1, TKT, CAP1, XBP1, PHB2, CS, DOCK8, MARS1, PTPN7, MTHFD1, IPO5, RUVBL2, PTGES3, PRTN3, HNRNPU, NAV3, MTDH, SHMT2, PSAT1, FUS,
SRGN, IRAK1, HSPA9, XAF1, RPL7L1, SPN, RAC2, CNDP2, HMGA1, SPTLC2, SYNCRIP, RNH1, PIK3CD, PTK2B, ANP32A, HMGB1, SH3KBP1, SFMBT2, DOK3, TASL, SMC4, BCAT1, CNOT1, TUBA1B, SMC1A,
PDIA6, DENND3, CCT5, TOP2B, SLC39A14, AZU1, CCPG1, MYO1F, YWHAG, SLC3A2, MAT2A, INPP5D, MYO1G, RBMX, TOP2A, ARF1, MBNL1, VDAC1, TTC7A, ABCE1, TLN1, SERBP1, RREB1, RANBP1, PYCR1,
ALDH1L2, CLIC1, PLXND1, STIP1, GPI, KARS1, MRPL3, HSPD1, SREBF1, RHOA, CLIC4, HSP90AA1, MYB, MYBBP1A, PTPN6, NME1, FDFT1, FDPS, SF1, GTF2I, ALDOA, KPNB1, FRY, TCF3, PYGL,
UHRF1, KHSRP, HNRNPA3, TCIRG1, PTDSS1, ARHGEF1, MTHFD1L, STAT6, RSL24D1, GPT2, DDX18, PSMA6, RBM3, BOP1, CNTRL, SLC1A5, MATR3, STT3A, LGALS9, OAZ1, MT-CYB, PPP1CC, DKC1, SNRNP200, CSDE1,
DEK, SMARCA4, PPP2R1A, FBL, MAPKAPK3, BAZ2B, TRGC1, H2AZ1, FLT3, TBL1XR1, CBX3, POLD1, MT-ND2, LRPPRC, CDK6, TCP1, PCM1, TXNDC5, MYC, NSMAF, GRB2, NRDC, DNMT1, PKD1, GLUL,
IKZF1, PIEZO1, NME4, APEX1, ASS1, KCNAB2, PUF60, SRSF3, MCMBP, DHCR24, EIF4EBP1, RAB27A, ENO1, BLTP2, ACTB, U2AF2, MS4A6A, ANP32E, PCBP1, MLC1, TPM3, EIF5B, HK2, PPIF, FAM120A,
P4HB, EIF4G1, MEF2D, MYH9, NUCKS1, MOB3A, PGK1, MKI67, MAZ, HDGF, CSK, CCT8, LRRC59, TAGLN2, HRH2, NARS1, SRM, IRF2BP2, MYBL2, FOXJ3, PHGDH, FADS2, CSE1L, CCT6A, TPI1,
RRM2, XPO1, HNRNPF, RPS6KA4, HNRNPR, CEBPG, NUCB2, TTLL12, DAZAP2, YWHAB, YBX1, ATIC, PPP6R1, MCM4, FMNL1, FOXN3, SLC1A4, ARHGAP4, SPART, DDOST, DDX21, EIF2S3, MT-CO2, MCM7, UBC,
FUT4, SLC7A1, TPM4, ATP5F1B, PFN1, IARS1, RASGRP2, EIF3C, RAN, UGCG, ACTR2, MACROH2A1, HNRNPC, ARHGDIA, PRPF8, MS4A3, IFRD2, FARSA, TOMM40, GRK2, SLC43A3, PTMA, SRP72, CHST11, PTBP3,
MCM5, GANAB, GMPS, NME2, MCM6, GAPDH, ELF1, SUPT16H, TFDP1, PRPF19, PPP1R27, ITGB2, IRF8, NPM1, CLUH, CAPRIN1, ADGRE5, KIAA0930, PFAS, GHITM, DAZAP1, CCT3, ATF4, ATP1A1, ARPC2,
VARS1, ESYT2, TRIM16, CAPZA1, RXRA, MT-ATP6, TCOF1, PRDX3, CLTC, EIF4A1, PAPOLA, PIK3AP1, CLEC11A, EIF3A, CAD, EIF3B, BCL2, CALR, WDFY1, HNRNPK, NRROS, CFL1, PRSS57

Set: SGC0946 & I-BET MV4-11 GSE71777
Study: GSE71777
